Organism: Mus musculus
Source: Enrichr library TF Perturbations Followed by Expression
Set type: genes differentially expressed after knockdown, knockout, mutation or overexpression of the named gene
Resource: http://www.ncbi.nlm.nih.gov/geo/

Up-regulated or higher (326):
Grp, Abraxas2, Acly, Actg1, Aire, Akr1a1, Aldh9a1, Aldoa, Alpi, Ank1, Anxa5, Ap1m1, Ap2m1, Aplp1, Apmap, Apoa1, App, Arhgap36, Arhgdia, Arl3, Armcx2, Asb4, Atp1b1, Atp5f1a, Atp5f1b,
Atp5mc3, Atp5mk, Atp5pd, Atp5pf, Atp6ap1, Atp6ap2, Atp6v0c, Atp6v0d1, Atp6v0e, Atp6v0e2, Atp9a, Atxn10, B2m, B3galnt1, Basp1, Bex1, Bex2, Bex3, Bgn, Bhlhb9, Brk1, Calm1, Calm2, Calml4, Calr,
Capns1, Cct2, Cct3, Cd151, Cd200, Cd81, Cdh17, Cdk2ap1, Cep170b, Cfl1, Chga, Chgb, Cisd1, Cldn7, Cnn3, Cog7, Col1a1, Col1a2, Col3a1, Col4a1, Col4a2, Col6a1, Col6a2, Cops9, Cox6b1,
Cplx1, Creb3l2, Crip1, Crip2, Cryba2, Cstb, Ctbp1, Ctnna1, Ctsl, Cttn, Cyb561, Dad1, Dcaf13, Dner, Dnpep, Dpysl2, Dstn, Dusp1, Dynll1, Eef1a1, Eef2, Egr1, Ehd4, Eid1, Eif1,
Eif3f, Elp2, Emc10, Epas1, Epcam, F13a1, Fabp1, Fabp2, Fam120aos, Fat1, Fbp1, Fev, Ffar2, Fhip2b, Fkbp9, Flnb, Flot2, Fnta, Fos, Fstl1, G6pc2, Gaa, Gabarapl1, Gapdh, Gcg,
Gcsh, Gde1, Gdi1, Gga2, Cycs, Gnai2, Gnas, Gns, Gpx3, Grn, Gsto1, Hcfc1r1, Hexa, Hhex, Hint1, Hpcal1, Hsbp1, Hsd17b11, Hsp90b1, Hspa8, Iapp, Idh1, Ier3, Igsf1, Igsf5,
Inpp5f, Isl1, Itm2b, Itm2c, Kdr, Lamp1, Laptm4b, Lgals4, Lrp11, Lypd8, Macroh2a1, Madd, Maged1, Man1c1, Map1lc3a, Mapk10, Matn2, Mdh2, Mocs2, Pfn2, Mpp3, Mrfap1, Myadm, Naa20, Nap1l5,
Nbr1, Nckap1, Ndn, Ndrg4, Ndufa12, Ndufc2, Ndufs6, Nefl, Nell1, Nkx2-2, Nme1, Noct, Npc2, Npy, Ntan1, Nucb1, Ogfod3, P4hb, Pam, Pappa2, Papss2, Pcsk1, Pcsk1n, Pcsk2, Pdcd6,
Pdk4, Pebp1, Pgam1, Pgd, Pgk1, Pigp, Pkm, Plac8, Pls3, Pnma8b, Polr2b, Rbp4, Polr2g, Pom121, Ppa1, Ppp2ca, Ppp2r1a, Ppy, Prdx1, Prkar1a, Pkd2, Prss2, Psma5, Psmb4, Psmb5,
Psmb7, Psmd1, Psmd14, Ptprf, Pxdn, Pmp22, Pyy, Rab6a, Ramp2, Reg3g, Resp18, Retreg2, Rpl10, Rpl36al, Rpn1, S100a6, Sar1a, Saraf, Scg2, Scg3, Scpep1, Sdf2, Serpine2, Serping1, Sez6l2,
Spp1, Sgpp2, Sh3gl2, Shisa5, Slc25a1, Slc25a3, Slc25a4, Slc37a4, Slc39a7, Slc40a1, Smarca2, Snap25, Snap47, Snx17, Acat2, Sod1, Sparc, Spc25, Spock1, Sptan1, Sqle, Srp14, Sst, St6gal1, Stmn1,
Stmn2, Stmn3, Stx16, Sumo1, Synpr, Syt11, Syt13, Tac1, Tbcd, Tceal1, Tcp1, Tdg, Tecr, Tgoln2, Timm23, Tmbim6, Tmed3, Tmem130, Tmem176a, Tmem176b, Tmem50a, Tnfrsf1a, Tomm6, Trim35, Tsc22d1,
Tspan3, TSPY26P, Ttr, Tuba1b, Tubb2a, Tubb2b, Txnip, Ubald2, Uba52, Ubr4, Ugdh, Upf3b, Uqcrb, Uqcrc1, Vcp, Vdac2, Vdac3, Vgf, Vip, Vps28, Wfs1, Ywhab, Ywhae, Ywhaq, Zcchc12,
Zwint

Down-regulated or lower (195):
Actr3, ADH1A, Ahcy, Ahsp, Alas2, Aldh1a1, Aldh1l2, Ap3s1, Apoo, AQP12A, Arf4, Arfip1, Asns, Atp5pb, Bnip3, Btg1, Cacybp, Cckar, Cd24a, Cdhr1, Cel, Cela1, Cela2a, Cela3b, Chac1,
Chordc1, Cited2, Clk1, Clps, Cnih1, Cox6a1, Cpa2, Ctnnb1, Ctrc, Ctrl, Ctse, Cuzd1, Ddc, Ddx3x, Defb1, Degs1, Dek, Derl3, Dmbt1, Dnajb9, Dsp, Edem3, Elovl5, Emb, Emc2,
Ero1b, Exph5, Fkbp1b, Fmnl2, Fndc3a, Gad1, Gatm, Gga1, Ggh, Ghr, Gjd2, Glrx5, Gnai1, Gnmt, Golga7, Gp2, Gpx1, H2az1, Hacd1, Herpud1, Hmgn3, Hnrnpa2b1, Hnrnpa3, Dap, Ids,
Ifrd1, Iglc2, Ivns1abp, Jchain, Kctd12, Kdm1b, Kdm2b, Klf9, Klk1, Krtcap2, Larp1, Lcmt1, Lgalsl, Lifr, Magt1, Malat1, Mcfd2, Mki67, MT2A, Muc1, Nars1, Neat1, Neurod1, Nipal1, NR1I4,
Odc1, Olfm4, Pah, Pcbd1, Pcna, Pcnp, Pde3b, Pdia2, Pla2g1b, Plcxd2, Pnlip, Pnliprp1, Pnliprp2, Polr2k, Ppib, Ppp1cb, Prdx4, Prss1, Prss3, Psat1, Ptf1a, Pycr1, Qdpr, Rap1a, Reg3a,
Rgs2, Rhag, Rhd, Rhoq, Rida, Rnase1, Rnase4, Rpl13a, Rpl15, Rpl22l1, Rpl23a, Rpl32, Rpl34, Rpl35, Rpl36a, Rpl37a, Rplp0, Rplp1, Rps12, Rps14, Rps2, Rps23, Rps26, Rps27l, Rps4x,
Rps7, Rrbp1, Rrm2, Rrs1, Sec61g, Sel1l, Selenop, Selenos, Selenot, Serinc1, Serinc3, Serp1, Serpini2, Sgk1, Sh3bgrl, Slc2a2, Slc30a8, Slc4a1, Smim14, Spcs1, Spcs2, Spcs3, Spta1, Srsf5, Ssr3,
Sycn, Sypl1, Tent5c, Tff2, Tmed6, Tmed9, Tmem263, Tmem97, Tmx1, Tram1, Tspan13, Tvp23b, Ube2e1, Ubxn2a, Ucn3, Vbp1, Vtn, Xbp1, Yipf6, Zg16

Gene set: AIRE OE MOUSE GSE12073 CREEDSID GENE 1173
Study: GSE12073
